LIN28B (DataSet_01_153)
Homo sapiens, KnockTF

Method: differential expression after knockdown or knockout of a transcription factor or cofactor; direction is not given

Most changed genes, in the source's order (500):
LIN28B GPAT3 H2BC5 CXCL1 ALDH8A1 TNFRSF19 MRPL9 NLRP11 KCTD12 STOX1 CXCL6 WIPF1 CXCL10 PTPMT1 SLC16A1 GPR19 RFX3 DKK3 COL4A3 CANX PKIB THRB ATP11C OMA1 CXCL2
GPRC5A SH3GL2 ARRDC4 HCP5 TTC39C CD274 FECH PLCH1 DIRAS3 GNG2 HOXD1 TBX18 LGALS1 SLC16A6 KCNMA1 ENPP2 ARHGAP28 ELP4 EPHB1 DBF4 INAVA DHTKD1 H1-2 BTBD1 KRCC1
RASSF8 IDH3A HHIP MNS1 TEX15 PAPLN TSPAN7 MICA SNX17 H3C6 RBP7 LRIG3 MT1F IER3 C9orf72 SLC6A13 SLC1A3 FLRT3 STEAP3 COL4A5 TMOD2 YPEL3 H2BC9 ASGR1 ELOVL4
ELAVL2 ABCA17P SAMD5 GPR180 VGLL3 ABTB3 RCAN3 SCN4B RRP1B LRP11 SH3YL1 LMBR1L USP44 HSPA2 IFI27 CROT EPAS1 ACSL4 RBBP8 LDAH STXBP6 MTCH2 NIPSNAP1 NXN FBN3
TNNT1 MAGI2 SKP2 PHYH TMEM150C TLCD2 APOBEC3B DCAKD PPP1R1C ZNF503 ATXN1 DTD1 ACADM DMRTA2 MICB TMEM158 HES4 UBE2L6 GPR155 PABIR3 SH3D19 FAM234A DNAJB9 H1-0 SIX2
EEF2KMT DISP2 COTL1 PSMB9 CAPN3 HOXB5 GPR137B NCAM1 ZC3H18 ABCD3 VPS33A WNT11 MYC HS6ST2 C16orf46 ZNF680 IMMP2L ZNRF2 ANO5 SLC2A3 KLRG2 TFPI2 ENOX2 RHD TNFAIP3
SLC39A10 C9orf78 DCAF12 PODXL EIF5A2 ARLN FAM149B1 METAP1D TGFB1I1 PDE9A LOC728392 ZNF559 TENT5B CAST LDLRAD3 LMCD1 PARP1 ADGRA3 EDNRA ROBO2 SLPI ANTXR2 RPGRIP1L BACH1 DGKE
SLC10A4 UBE2QL1 TTLL1 RBPMS2 LRP8 NID2 POLR2C EGFR FZD1 POLR3GL CDKN1B ERLIN2 SORBS2 CHML AQP11 SULT1C2 ZNF385B ATR DHX33 SAMD13 ISM1 UCHL5 GATD1 SHLD2 METTL2B
ZNF345 ZDHHC20 CDCA7L LAMP3 DUSP6 CA12 PRTG HOMER1 TIMP2 IMPA2 LRP12 TNPO3 LRRC56 SPATA6 ZFP36L1 MKI67 SKA1 FAM81A ATL3 YIF1B C14orf132 MCTP1 RNF168 IFT20 ARL3
CAP1 C1orf54 HINT3 FAM169A UBE2Z PIBF1 TP53INP1 ITGA2 GSTT2 CIBAR1 GNS KLF3 IGFBP7 ULBP2 RETREG1 PAQR8 CHGB MTFMT ID1 PLEKHB2 ZMPSTE24 PLCXD2 FGFR3 TSHZ1 SCAMP1
NUP160 PLXNA3 EIF3J SLC5A3 HNRNPA3 ZNF709 WDR45 RSL1D1 CYP4V2 ATP6AP1L BCAN ADAMTS19 SATB2 MAPK1 RAB8B GABPB2 KRT6B CALD1 C6orf62 USP51 CNP FAM107B MAP4K5 TEX19 AIG1
ZCCHC14 DMKN LPCAT4 DPY30 NLGN1 LOC100131564 EXOC5 BBLN CFAP97 BZW2 OXCT1 MERTK BAG1 LOC646214 MAMLD1 PARD6B ATXN1L THAP2 COL5A1 AURKC SERP2 FYTTD1 FHIP2A ALG1 TTLL7
NKIRAS1 SFN KCNQ5 ITGA4 CHDH TRRAP PEX13 HCFC2 GFPT1 TGFA RBP1 R3HDM2 IL17RD NR4A2 PBXIP1 SSR1 C2orf69 FRMD6 MARVELD1 EXT1 TFB1M H2BC6 CNOT6 PRKCI ACOX1
CDH3 GSTO2 GET3 POLR1F BIVM GALNT12 EBF1 ZNF91 NME3 H2AC6 SHISA2 KTN1 ATOH7 ARHGAP24 RNF149 PRKAA1 SAMD9 LYPD6 SYCE2 SGMS2 DDR2 COL4A4 ZBTB41 PATJ CADM1
MAP3K2 DNAJB5 ATRNL1 HOTAIR MMP2 PTPRO SLC6A6 SLC16A9 ELP1 GRIN2C BNIP3L MZF1 TMEM266 NOB1 DACT3 SLC40A1 SELENOM KLHL20 LCOR TP53I3 MPZL3 ANG TMX1 SCRN1 CEACAM1
SLC31A2 MCEE N4BP2 DRC9 TMEM17 PUS10 MOXD1 EFNA2 STRADB SLC38A1 C1S HPSE DYNLT2B PTPN2 FIBIN SPPL2A CRISPLD1 SH2D4A CHAC2 BMP6 ITFG1 GPKOW IL6ST SEMA4B ACVR1
SLC1A5 C1QTNF2 NIN PLAC8 NFKBIA PDAP1 L2HGDH PPM1L RND3 OCA2 FSCN1 SMAD9 MOSPD1 UPF3A ST3GAL5 PAQR5 PODXL2 NHLRC3 CUX2 ANKRD13B ALDH1L2 SPEN SLC24A1 RBM3 TFCP2
TMEM131 GDPD1 RLN1 RRAGD IARS2 SLC25A27 GCA SWAP70 KLHL28 DDX17 KLF15 MYB LYRM7 SLC1A1 CARINH ZNF667 PMM2 SELENOO RPUSD3 YIPF3 MAFK FKBP11 TAOK3 MAGIX EXOC3-AS1
ARL4C ELK4 BIK JAZF1 DORIP1 KDM1B SLC71A2 GTF2A2 B3GALNT1 SEL1L3 C6orf120 ASB13 AKIRIN2 RASSF3 LOC645513 ZNF232 FBXL4 IFI35 CDC7 USO1 FXYD6 EHBP1 SLC7A11 SLC38A10 MFSD6
SNAP91 CKLF TRIB1 SLC9A6 ABCB10 HSBP1L1 DEPP1 TMEM106B H2BC12 CD44 GEM BRCA1 TMEM170B C11orf96 CDC50A PSPH NOM1 PCK2 CACNA2D1 SYTL4 NRBP1 DENND1A TC2N SYBU ARHGAP26
